Organism: Homo sapiens
Source: Enrichr library LINCS L1000 Chem Pert
Set type: genes differentially expressed after treatment with a drug or compound
Resource: https://clue.io/

Up-regulated or higher (82):
- DNAJC9 (DnaJ heat shock protein family (Hsp40) member C9)
- DNMT3L (DNA methyltransferase 3 like)
- ARSD (arylsulfatase D)
- TG (thyroglobulin)
- HFE (homeostatic iron regulator)
- CLPX (caseinolytic mitochondrial matrix peptidase chaperone subunit X)
- HBS1L (HBS1 like translational GTPase)
- IFT74 (intraflagellar transport 74)
- CR2 (complement C3d receptor 2)
- CELSR3 (cadherin EGF LAG seven-pass G-type receptor 3)
- CDS2 (CDP-diacylglycerol synthase 2)
- TDRD3 (tudor domain containing 3)
- CLTA (clathrin light chain A)
- EPPK1 (epiplakin 1)
- CACYBP (calcyclin binding protein)
- WASHC4 (WASH complex subunit 4)
- IPO9 (importin 9)
- DCAF6 (DDB1 and CUL4 associated factor 6)
- KCNJ5 (potassium inwardly rectifying channel subfamily J member 5)
- DLGAP1 (DLG associated protein 1)
- PPID (peptidylprolyl isomerase D)
- FUBP1 (far upstream element binding protein 1)
- LOC100508797
- NOTCH1 (notch receptor 1)
- RAD51B (RAD51 paralog B)
- TALDO1 (transaldolase 1)
- IFRD1 (interferon related developmental regulator 1)
- DLGAP4 (DLG associated protein 4)
- ANAPC5 (anaphase promoting complex subunit 5)
- PROM1 (prominin 1)
- ZXDB (zinc finger X-linked duplicated B)
- ASPH (aspartate beta-hydroxylase)
- CDK2 (cyclin dependent kinase 2)
- NAXD (NAD(P)HX dehydratase)
- CHRND (cholinergic receptor nicotinic delta subunit)
- GUF1 (GTP binding elongation factor GUF1)
- PCNA (proliferating cell nuclear antigen)
- CDC20 (cell division cycle 20)
- DOCK9 (dedicator of cytokinesis 9)
- ARHGEF3 (Rho guanine nucleotide exchange factor 3)
- TCF12 (transcription factor 12)
- TAF6 (TATA-box binding protein associated factor 6)
- TANC2 (tetratricopeptide repeat, ankyrin repeat and coiled-coil containing 2)
- ZWINT (ZW10 interacting kinetochore protein)
- HK2 (hexokinase 2)
- BAZ2A (bromodomain adjacent to zinc finger domain 2A)
- MSH6 (mutS homolog 6)
- ULK2 (unc-51 like autophagy activating kinase 2)
- IL22RA1 (interleukin 22 receptor subunit alpha 1)
- DCAF11 (DDB1 and CUL4 associated factor 11)
- ZWILCH (zwilch kinetochore protein)
- ABL1 (ABL proto-oncogene 1, non-receptor tyrosine kinase)
- ALG12 (ALG12 alpha-1,6-mannosyltransferase)
- CHRDL1 (chordin like 1)
- DEFB1 (defensin beta 1)
- NOX1 (NADPH oxidase 1)
- SPP1 (secreted phosphoprotein 1)
- TENT4A (terminal nucleotidyltransferase 4A)
- AKR1C2 (aldo-keto reductase family 1 member C2)
- NPHS2 (NPHS2 stomatin family member, podocin)
- CXCL11 (C-X-C motif chemokine ligand 11)
- CIZ1 (CDKN1A interacting zinc finger protein 1)
- DSG2 (desmoglein 2)
- TAF1D (TATA-box binding protein associated factor, RNA polymerase I subunit D)
- EIF3G (eukaryotic translation initiation factor 3 subunit G)
- KAT8 (lysine acetyltransferase 8)
- CCDC33 (coiled-coil domain containing 33)
- ATP2A3 (ATPase sarcoplasmic/endoplasmic reticulum Ca2+ transporting 3)
- CA12 (carbonic anhydrase 12)
- ARHGAP28 (Rho GTPase activating protein 28)
- BATF (basic leucine zipper ATF-like transcription factor)
- CFAP45 (cilia and flagella associated protein 45)
- CBFA2T2 (CBFA2/RUNX1 partner transcriptional co-repressor 2)
- EPRS1 (glutamyl-prolyl-tRNA synthetase 1)
- GNB5 (G protein subunit beta 5)
- DBI (diazepam binding inhibitor, acyl-CoA binding protein)
- EP400 (E1A binding protein p400)
- ZXDC (ZXD family zinc finger C)
- CDC14B (cell division cycle 14B)
- ZNF148 (zinc finger protein 148)
- IDH2 (isocitrate dehydrogenase (NADP(+)) 2)
- CALCRL (calcitonin receptor like receptor)

Down-regulated or lower (21):
APEH, ARHGAP25, ATG9A, ATP6V0E1, ATP9A, CACNA1I, CBLB, CREB3L1, DHRS2, DIAPH1, EML3, FAM50A, FKBP14, GATA3, GNG11, IFI44L, PRB1, PRKACA, PTK2B, PTPN21, WASF3

Gene list: CPC005 A375 24H-metergoline-10.0
